Organism: Homo sapiens
Source: Harmonizome dataset DeepCoverMOA Drug Mechanisms of Action
Set type: drug perturbation
Association: gene-small molecule associations by differential expression of gene following small molecule perturbation
Measurement: protein expression by mass spectrometry

High expression (100):
TSPAN3, CD63, APOB, NDFIP1, MAN2C1, NCOA4, IFITM3, PAH, FTL, PIP, FDFT1, HMGCS1, HMGCR, MSMO1, SCD, SQLE, RNF13, TAX1BP1, PLPP2, NBR1, SELENOI, IDI1, NOTCH3, RBPJL, GJC1,
LAPTM4A, PDE3B, GINM1, MAP1LC3B2, ZCCHC24, ITM2C, RNF167, SLC25A28, MFSD8, DHCR7, E2F8, JPT1, RPGR, STARD4, PIP5K1A, LYST, NDFIP2, ABHD3, LDLR, RAB30, SLC26A11, MVK, RNF149, IFNGR1, ANAPC11,
FGFR4, TLR3, TYRO3, PIP4P1, TMEM51, PPT2, PIK3CD, ZDHHC12, FTH1, RNF130, HBA1, SLC38A2, ZNF696, ZNF865, TM7SF3, MEST, CHST12, SLC38A12, FAR1, SCARB1, LSS, LMBRD1, PHF1, MID1IP1, ACAT2,
TROAP, GRTP1, SOCS7, RIC1, LRP10, TNFRSF1A, DHCR24, SDCBP, C12orf60, ZNF729, RARA, SLC35F6, CYP51A1, BHLHA15, CCND3, TTYH2, PLEKHA6, MAST4, SREBF2, CRIM1, EPDR1, MYZAP, FAAP24, ANKRD39, ACACB

Low expression (100):
- CKM (creatine kinase, M-type)
- RPL26 (ribosomal protein L26)
- NAAA (N-acylethanolamine acid amidase)
- SET (SET nuclear proto-oncogene)
- SEPTIN4 (septin 4)
- SUMO2 (small ubiquitin like modifier 2)
- GPANK1 (G-patch domain and ankyrin repeats 1)
- ZNF175 (zinc finger protein 175)
- ASAH1 (N-acylsphingosine amidohydrolase 1)
- PPT1 (palmitoyl-protein thioesterase 1)
- NR1D2 (nuclear receptor subfamily 1 group D member 2)
- WSB2 (WD repeat and SOCS box containing 2)
- NRP1 (neuropilin 1)
- SLC16A3 (solute carrier family 16 member 3)
- EPB41L1 (erythrocyte membrane protein band 4.1 like 1)
- JUND (JunD proto-oncogene, AP-1 transcription factor subunit)
- FGD1 (FYVE, RhoGEF and PH domain containing 1)
- FRMPD3 (FERM and PDZ domain containing 3)
- FABP6 (fatty acid binding protein 6)
- ZNF766 (zinc finger protein 766)
- POLQ (DNA polymerase theta)
- HTD2 (hydroxyacyl-thioester dehydratase type 2)
- ENO1 (enolase 1)
- CFD (complement factor D)
- PLPP3 (phospholipid phosphatase 3)
- C9orf40 (chromosome 9 open reading frame 40)
- GLI2 (GLI family zinc finger 2)
- MUC16 (mucin 16, cell surface associated)
- STAB1 (stabilin 1)
- ACTN3 (actinin alpha 3)
- DPP4 (dipeptidyl peptidase 4)
- TTLL4 (tubulin tyrosine ligase like 4)
- APOBEC3G (apolipoprotein B mRNA editing enzyme catalytic subunit 3G)
- ZNF823 (zinc finger protein 823)
- KDM5B (lysine demethylase 5B)
- TPGS2 (tubulin polyglutamylase complex subunit 2)
- ZNF296 (zinc finger protein 296)
- MTIF3 (mitochondrial translational initiation factor 3)
- MADD (MAP kinase activating death domain)
- EPHA1 (EPH receptor A1)
- ALG14 (ALG14 UDP-N-acetylglucosaminyltransferase subunit)
- PYGM (glycogen phosphorylase, muscle associated)
- ACTBL2 (actin beta like 2)
- RND3 (Rho family GTPase 3)
- ALG3 (ALG3 alpha-1,3- mannosyltransferase)
- UQCC6 (ubiquinol-cytochrome c reductase complex assembly factor 6)
- TUFT1 (tuftelin 1)
- MOCS1 (molybdenum cofactor synthesis 1)
- MTSS2 (MTSS I-BAR domain containing 2)
- PSIP1 (PC4 and SRSF1 interacting protein 1)
- ZNF451 (zinc finger protein 451)
- MED30 (mediator complex subunit 30)
- DNAH2 (dynein axonemal heavy chain 2)
- MBOAT2 (membrane bound glycerophospholipid O-acyltransferase 2)
- GAPDH (glyceraldehyde-3-phosphate dehydrogenase)
- DIPK1A (divergent protein kinase domain 1A)
- TRPM7 (transient receptor potential cation channel subfamily M member 7)
- CDCA3 (cell division cycle associated 3)
- AMACR (alpha-methylacyl-CoA racemase)
- TMCO4 (transmembrane and coiled-coil domains 4)
- YBX3 (Y-box binding protein 3)
- ZC3HAV1 (zinc finger CCCH-type containing, antiviral 1)
- SERPINI1 (serpin family I member 1)
- IMMP2L (inner mitochondrial membrane peptidase subunit 2)
- CELSR1 (cadherin EGF LAG seven-pass G-type receptor 1)
- TRIM23 (tripartite motif containing 23)
- ARAP2 (ArfGAP with RhoGAP domain, ankyrin repeat and PH domain 2)
- CACNA2D2 (calcium voltage-gated channel auxiliary subunit alpha2delta 2)
- TESC (tescalcin)
- KLHL29 (kelch like family member 29)
- PRPF40B (pre-mRNA processing factor 40B)
- UNC13A (unc-13 homolog A)
- ITGA7 (integrin subunit alpha 7)
- KMT2B (lysine methyltransferase 2B)
- CCDC127 (coiled-coil domain containing 127)
- SMIM26 (small integral membrane protein 26)
- B4GALNT1 (beta-1,4-N-acetyl-galactosaminyltransferase 1)
- LMOD1 (leiomodin 1)
- PUM1 (pumilio RNA binding family member 1)
- GTF3C6 (general transcription factor IIIC subunit 6)
- DDX60L (DExD/H-box 60 like)
- HSCB (HscB mitochondrial iron-sulfur cluster cochaperone)
- FAM133A (family with sequence similarity 133 member A)
- DGKE (diacylglycerol kinase epsilon)
- S100A5 (S100 calcium binding protein A5)
- CLGN (calmegin)
- CLCN7 (Cl-/H+ antiporter 7)
- GBA1 (glucosylceramidase beta 1)
- HFE (homeostatic iron regulator)
- WDFY2 (WD repeat and FYVE domain containing 2)
- PML (PML nuclear body scaffold)
- PLA2G12A (phospholipase A2 group XIIA)
- TMT1A (thiol methyltransferase 1A)
- PLIN2 (perilipin 2)
- DYSF (dysferlin)
- MRPL30 (mitochondrial ribosomal protein L30)
- FBXO46 (F-box protein 46)
- LYSMD2 (LysM domain containing 2)
- PTPRB (protein tyrosine phosphatase receptor type B)
- BORCS6 (BLOC-1 related complex subunit 6)

Gene set: UAMC00039
Link: https://pubchem.ncbi.nlm.nih.gov/compound/11232124
